# ATN1-HTT Shared Co-Expressed Genes In HD-associated Brain Region PMID29249939

Organism: Homo sapiens
Source: Enrichr library HDSigDB Human 2021
Set type: gene signatures collected for Huntington's disease research
Resource: https://www.hdinhd.org/

Genes (64):
- ABCA3 (ATP binding cassette subfamily A member 3)
- ABHD8 (abhydrolase domain containing 8)
- ACTR1B (actin related protein 1B)
- ADGRL1 (adhesion G protein-coupled receptor L1)
- ANKRD11 (ankyrin repeat domain 11)
- AP3B2 (adaptor related protein complex 3 subunit beta 2)
- AP3D1 (adaptor related protein complex 3 subunit delta 1)
- ARHGEF11 (Rho guanine nucleotide exchange factor 11)
- ATAD3A (ATPase family AAA domain containing 3A)
- ATAD3B (ATPase family AAA domain containing 3B)
- ATAD3C (ATPase family AAA domain containing 3C)
- ATG13 (autophagy related 13)
- BTBD2 (BTB domain containing 2)
- CBX6 (chromobox 6)
- CDK16 (cyclin dependent kinase 16)
- CIDEC (cell death inducing DFFA like effector c)
- CLPTM1 (CLPTM1 regulator of GABA type A receptor forward trafficking)
- CMTR1 (cap methyltransferase 1)
- CRELD1 (CRELD disulfide isomerase 1)
- DMAP1 (DNA methyltransferase 1 associated protein 1)
- DVL1 (dishevelled segment polarity protein 1)
- DVL1P1 (dishevelled segment polarity protein 1 pseudogene 1)
- GAK (cyclin G associated kinase)
- HMGA1 (high mobility group AT-hook 1)
- IGSF8 (immunoglobulin superfamily member 8)
- IKBKG (inhibitor of nuclear factor kappa B kinase regulatory subunit gamma)
- KLHDC3 (kelch domain containing 3)
- MARK2 (microtubule affinity regulating kinase 2)
- MEGF8 (multiple EGF like domains 8)
- MEN1 (menin 1)
- MPRIP (myosin phosphatase Rho interacting protein)
- NELFB (negative elongation factor complex member B)
- NLGN2 (neuroligin 2)
- NUDCD3 (NudC domain containing 3)
- PARP6 (poly(ADP-ribose) polymerase family member 6)
- PIP5K1C (phosphatidylinositol-4-phosphate 5-kinase type 1 gamma)
- PLEKHM2 (pleckstrin homology and RUN domain containing M2)
- POLDIP2 (DNA polymerase delta interacting protein 2)
- PPP1R12C (protein phosphatase 1 regulatory subunit 12C)
- PPP1R37 (protein phosphatase 1 regulatory subunit 37)
- PRRC2A (proline rich coiled-coil 2A)
- PSMD3 (proteasome 26S subunit, non-ATPase 3)
- PUS1 (pseudouridine synthase 1)
- RAB35 (RAB35, member RAS oncogene family)
- RAB40C (RAB40C, member RAS oncogene family)
- RUSC2 (RUN and SH3 domain containing 2)
- SBF1 (SET binding factor 1)
- SCAP (SREBF chaperone)
- SGSM3 (small G protein signaling modulator 3)
- SH3BP5L (SH3 binding domain protein 5 like)
- SMARCA4 (SWI/SNF related BAF chromatin remodeling complex subunit ATPase 4)
- SPTAN1 (spectrin alpha, non-erythrocytic 1)
- SREBF2 (sterol regulatory element binding transcription factor 2)
- STUB1 (STIP1 homology and U-box containing protein 1)
- SUPT5H (SPT5 homolog, DSIF elongation factor subunit)
- TRMT1 (tRNA methyltransferase 1)
- TUBG2 (tubulin gamma 2)
- UBA1 (ubiquitin like modifier activating enzyme 1)
- UBR4 (ubiquitin protein ligase E3 component n-recognin 4)
- VPS11 (VPS11 core subunit of CORVET and HOPS complexes)
- VPS53 (VPS53 subunit of GARP complex)
- YWHAE (tyrosine 3-monooxygenase/tryptophan 5-monooxygenase activation protein epsilon)
- ZDHHC16 (zDHHC palmitoyltransferase 16)
- ZGPAT (zinc finger CCCH-type and G-patch domain containing)

Study: PMID:29249939
